# UNC1215

Organism: Homo sapiens
Source: Harmonizome dataset DeepCoverMOA Drug Mechanisms of Action
Set type: drug perturbation
Association: gene-small molecule associations by differential expression of gene following small molecule perturbation
Measurement: protein expression by mass spectrometry

High expression (100):
- FBXO41 (F-box protein 41)
- PREX1 (phosphatidylinositol-3,4,5-trisphosphate dependent Rac exchange factor 1)
- TSPAN3 (tetraspanin 3)
- CD63 (CD63 molecule)
- HIF1A (hypoxia inducible factor 1 subunit alpha)
- PTTG1IP (PTTG1 interacting protein)
- POLR1H (RNA polymerase I subunit H)
- H1-5 (H1.5 linker histone, cluster member)
- FTH1 (ferritin heavy chain 1)
- MPZL2 (myelin protein zero like 2)
- MIER2 (MIER family member 2)
- SFXN5 (sideroflexin 5)
- NDFIP2 (Nedd4 family interacting protein 2)
- ENKD1 (enkurin domain containing 1)
- IL10RB (interleukin 10 receptor subunit beta)
- ZNF776 (zinc finger protein 776)
- ZNF557 (zinc finger protein 557)
- SOX4 (SRY-box transcription factor 4)
- ANKRD10 (ankyrin repeat domain 10)
- ZNF28 (zinc finger protein 28)
- TM7SF3 (transmembrane 7 superfamily member 3)
- TRIM65 (tripartite motif containing 65)
- RND3 (Rho family GTPase 3)
- GALNS (galactosamine (N-acetyl)-6-sulfatase)
- HECW2 (HECT, C2 and WW domain containing E3 ubiquitin protein ligase 2)
- DCLRE1B (DNA cross-link repair 1B)
- TMEM183BP (transmembrane protein 183B, pseudogene)
- MYZAP (myocardial zonula adherens protein)
- GLRX (glutaredoxin)
- RETREG1 (reticulophagy regulator 1)
- HPCAL4 (hippocalcin like 4)
- TTYH3 (tweety family member 3)
- CSGALNACT2 (chondroitin sulfate N-acetylgalactosaminyltransferase 2)
- CCNI (cyclin I)
- TMEM106C (transmembrane protein 106C)
- PROS1 (protein S)
- SDCBP (syndecan binding protein)
- YIPF1 (Yip1 domain family member 1)
- NABP1 (nucleic acid binding protein 1)
- TSR2 (TSR2 ribosome maturation factor)
- TSPYL2 (TSPY like 2)
- SYN1 (synapsin I)
- MAP1LC3B2 (microtubule associated protein 1 light chain 3 beta 2)
- PFDN1 (prefoldin subunit 1)
- MYO15A (myosin XVA)
- CCDC150 (coiled-coil domain containing 150)
- CST6 (cystatin E/M)
- SEMG2 (semenogelin 2)
- CTNND2 (catenin delta 2)
- ASPHD2 (aspartate beta-hydroxylase domain containing 2)
- MRFAP1 (Morf4 family associated protein 1)
- RNF167 (ring finger protein 167)
- CYBRD1 (cytochrome b reductase 1)
- TEN1 (TEN1 subunit of CST complex)
- SP100 (SP100 nuclear body protein)
- MAP2 (microtubule associated protein 2)
- SYTL2 (synaptotagmin like 2)
- CTSH (cathepsin H)
- GREB1L (GREB1 like retinoic acid receptor coactivator)
- FEM1A (fem-1 homolog A)
- PPP2R2B (protein phosphatase 2 regulatory subunit Bbeta)
- H3C1 (H3 clustered histone 1)
- HPSE (heparanase)
- ZCCHC24 (zinc finger CCHC-type containing 24)
- C2CD4C (C2 calcium dependent domain containing 4C)
- ZNF362 (zinc finger protein 362)
- TTYH2 (tweety family member 2)
- BHLHE40 (basic helix-loop-helix family member e40)
- FAM204A (family with sequence similarity 204 member A)
- DEPDC1 (DEP domain containing 1)
- SF3B5 (splicing factor 3b subunit 5)
- LRP4 (LDL receptor related protein 4)
- IFITM3 (interferon induced transmembrane protein 3)
- TAF9B (TATA-box binding protein associated factor 9b)
- ARSB (arylsulfatase B)
- SUSD1 (sushi domain containing 1)
- SLC25A38 (solute carrier family 25 member 38)
- ARHGEF39 (Rho guanine nucleotide exchange factor 39)
- SEC14L1 (SEC14 like lipid binding 1)
- RILPL2 (Rab interacting lysosomal protein like 2)
- LRRC45 (leucine rich repeat containing 45)
- KPNA2 (karyopherin subunit alpha 2)
- RNF149 (ring finger protein 149)
- TPM2 (tropomyosin 2)
- SERF2 (small EDRK-rich factor 2)
- SRRD (SRR1 domain containing)
- CCNF (cyclin F)
- VGLL4 (vestigial like family member 4)
- ASF1B (anti-silencing function 1B histone chaperone)
- ZCCHC2 (zinc finger CCHC-type containing 2)
- DPYD (dihydropyrimidine dehydrogenase)
- LTN1 (listerin E3 ubiquitin protein ligase 1)
- POLR2L (RNA polymerase II, I and III subunit L)
- MYH15 (myosin heavy chain 15)
- SCARB1 (scavenger receptor class B member 1)
- LAMTOR4 (late endosomal/lysosomal adaptor, MAPK and MTOR activator 4)
- GPSM2 (G protein signaling modulator 2)
- POT1 (protection of telomeres 1)
- PDRG1 (p53 and DNA damage regulated 1)
- CALCOCO2 (calcium binding and coiled-coil domain 2)

Low expression (99):
DNAJB9, DEPTOR, ALPK3, ABCA7, FN1, IL13RA1, RGPD2, FGFR4, FGA, VGF, ABHD2, PEX19, EXT1, FGB, CCDC91, ZC3H6, SKIL, F13A1, MRPL20, ZNF805, NAAA, NMNAT3, YPEL5, AASDH, PEMT,
C1QTNF3, EMP3, XRCC5, CLTA, IGFBP3, GATC, SLC39A3, LRRK1, NCKAP5L, NUCB1, C15orf61, ABHD3, SELENOK, DENND3, HBA1, PLEKHA4, VMA22, PLEC, LAPTM4A, CALB2, TUFT1, LRRC20, RNF4, NR4A2, FGF19,
COQ4, HSD11B2, HEMK2, PHETA1, PAH, SHANK3, TNKS2, ZNF14, MOCS2, PRG4, THBS2, THBS1, ITGA6, RGN, ZKSCAN2, HDAC5, LMO4, TPM4, DALRD3, NDUFA11, TMC4, SYNPO, SEPHS2, SLC38A7, PCBD1,
SP140, TPGS2, SLC41A2, TLE1, VWA3B, CYP4V2, CCS, INPP5E, PCBD2, SIX5, GALT, SKP1, ELFN1, PLEKHA3, EIF1AX, ZNF484, DOHH, CD320, FUCA1, CYB5A, LARP6, BMERB1, HEXD, DENND4B

Link: https://pubchem.ncbi.nlm.nih.gov/compound/57339144
